# alpha-ergocryptine-3434

Organism: Homo sapiens
Source: Harmonizome dataset CMAP Signatures of Differentially Expressed Genes for Small Molecules
Set type: small molecule perturbation
Association: gene-small molecule associations by differential expression of gene following small molecule perturbation
Measurement: gene expression by microarray

Increased expression (98):
- PDCD4 (programmed cell death 4)
- SRCAP (Snf2 related CREBBP activator protein)
- APBB3 (amyloid beta precursor protein binding family B member 3)
- ZSCAN18 (zinc finger and SCAN domain containing 18)
- KCNS1 (potassium voltage-gated channel modifier subfamily S member 1)
- OGA (O-GlcNAcase)
- EML2 (EMAP like 2)
- ACVR1B (activin A receptor type 1B)
- RB1 (RB transcriptional corepressor 1)
- SGCG (sarcoglycan gamma)
- GNA13 (G protein subunit alpha 13)
- ZNF253 (zinc finger protein 253)
- HYI (hydroxypyruvate isomerase (putative))
- VIPR2 (vasoactive intestinal peptide receptor 2)
- PTGES (prostaglandin E synthase)
- KCNJ3 (potassium inwardly rectifying channel subfamily J member 3)
- ORC5 (origin recognition complex subunit 5)
- MYL4 (myosin light chain 4)
- STAB1 (stabilin 1)
- WDTC1 (WD and tetratricopeptide repeats 1)
- MDM2 (MDM2 proto-oncogene)
- BLTP1 (bridge-like lipid transfer protein family member 1)
- SCAMP1 (secretory carrier membrane protein 1)
- GP1BB (glycoprotein Ib platelet subunit beta)
- STC1 (stanniocalcin 1)
- SLC2A11 (solute carrier family 2 member 11)
- CUL7 (cullin 7)
- UTP18 (UTP18 small subunit processome component)
- RCAN1 (regulator of calcineurin 1)
- PICALM (phosphatidylinositol binding clathrin assembly protein)
- ZC3H7B (zinc finger CCCH-type containing 7B)
- ZNF639 (zinc finger protein 639)
- INHBE (inhibin subunit beta E)
- UBOX5 (U-box domain containing 5)
- UST (uronyl 2-sulfotransferase)
- LMAN1 (lectin, mannose binding 1)
- ZFTRAF1 (zinc finger TRAF-type and ring finger containing 1)
- ZNF227 (zinc finger protein 227)
- TFDP3 (transcription factor Dp family member 3)
- B4GALT1 (beta-1,4-galactosyltransferase 1)
- GFI1 (growth factor independent 1 transcriptional repressor)
- OAS2 (2'-5'-oligoadenylate synthetase 2)
- IGL (immunoglobulin lambda locus)
- HOXC4 (homeobox C4)
- ZNF423 (zinc finger protein 423)
- OASL (2'-5'-oligoadenylate synthetase like)
- AGRN (agrin)
- SLC7A11 (solute carrier family 7 member 11)
- COL5A1 (collagen type V alpha 1 chain)
- HSPA1L (heat shock protein family A (Hsp70) member 1 like)
- MET (MET proto-oncogene, receptor tyrosine kinase)
- GK (glycerol kinase)
- DIXDC1 (DIX domain containing 1)
- TRIM25 (tripartite motif containing 25)
- FMO5 (flavin containing dimethylaniline monoxygenase 5)
- SHANK2 (SH3 and multiple ankyrin repeat domains 2)
- IFIT5 (interferon induced protein with tetratricopeptide repeats 5)
- APOD (apolipoprotein D)
- LMNB1 (lamin B1)
- NAA80 (N-alpha-acetyltransferase 80, NatH catalytic subunit)
- STAM2 (signal transducing adaptor molecule 2)
- PCM1 (pericentriolar material 1)
- SSBP1 (single stranded DNA binding protein 1)
- RALGPS1 (Ral GEF with PH domain and SH3 binding motif 1)
- MAP3K12 (mitogen-activated protein kinase kinase kinase 12)
- TXNIP (thioredoxin interacting protein)
- BTBD7 (BTB domain containing 7)
- TUBA3C (tubulin alpha 3c)
- GAMT (guanidinoacetate N-methyltransferase)
- NFKBIL1 (NFKB inhibitor like 1)
- ZNF43 (zinc finger protein 43)
- PDE3B (phosphodiesterase 3B)
- ARHGAP1 (Rho GTPase activating protein 1)
- SKAP2 (src kinase associated phosphoprotein 2)
- APLP2 (amyloid beta precursor like protein 2)
- CSF1R (colony stimulating factor 1 receptor)
- ACAA2 (acetyl-CoA acyltransferase 2)
- IQSEC2 (IQ motif and Sec7 domain ArfGEF 2)
- LYST (lysosomal trafficking regulator)
- GRIN1 (glutamate ionotropic receptor NMDA type subunit 1)
- RNF122 (ring finger protein 122)
- KIF22 (kinesin family member 22)
- FLJ11292
- SMARCA2 (SWI/SNF related BAF chromatin remodeling complex subunit ATPase 2)
- SLC35D1 (solute carrier family 35 member D1)
- GSN (gelsolin)
- CDH6 (cadherin 6)
- PITPNM1 (phosphatidylinositol transfer protein membrane associated 1)
- BBC3 (BCL2 binding component 3)
- PTP4A3 (protein tyrosine phosphatase 4A3)
- VPS13D (vacuolar protein sorting 13 homolog D)
- MDM4 (MDM4 regulator of p53)
- FHL1 (four and a half LIM domains 1)
- RAB3IL1 (RAB3A interacting protein like 1)
- MAPK8 (mitogen-activated protein kinase 8)
- DCAF15 (DDB1 and CUL4 associated factor 15)
- KLK5 (kallikrein related peptidase 5)
- PARD6B (par-6 family cell polarity regulator beta)

Decreased expression (99):
ACVR2B AKAP12 ALDH1A3 ANKRD28 ARHGEF18 ARHGEF5 ARL15 ATAD2B ATG2A AXIN1 BAG4 BAK1 BCL11B BCL9 C10orf88 C19orf53 CALML4 CCDC88C CCDC9 CDK3 CHST10 CHST7 CIC CLN6 CYB5R1
DDX6 DVL1 EDC4 EPB41L5 ESRP2 EVPL FAM53B FAM86C1P FLRT3 GINS4 GMEB1 GMIP GRINA GTF3C5 HIRA IGF2BP2 INHBB IRF6 JMJD4 KLHL36 LPCAT1 LYPLA2P1 MAFG MGMT MNX1
MTCH1 MUL1 MUM1 NDST2 NECAB3 NPLOC4 PIEZO1 PIP5K1C POLR1HASP POLR3D PPIP5K1 PPT2 PRPH PTDSS2 PYCR3 RBM38 RBM42 REPIN1 RHOB RIBC2 SAYSD1 SCAMP4 SEMA4D SIRT6 SLC16A2
SLC25A23 SLC2A6 SLC4A2 SLC6A14 SLC9A1 SLCO4A1 SNAI2 SPATA2L SPSB1 SRD5A3 TBC1D10B TEDC2 THBS3 TNFSF13 TRIM26 TSPYL2 UAP1L1 UBXN6 USP36 VWA1 ZBTB3 ZNF268 ZNF652 ZXDC
